CPC010 MCF7 24H-hy-10161-10.0
Homo sapiens, Enrichr library LINCS L1000 Chem Pert

Set type: genes differentially expressed after treatment with a drug or compound
Resource: https://clue.io/

Up-regulated or higher (121):
ABCA5 ABCA6 ADA ADCYAP1 ADH5 AGPAT2 AKAP13 AKT1 ALG12 APBA1 APOE ARHGAP33 ARHGAP35 ARID5B ASIC2 ATP2B1 ATXN2L BCL7B BEX4 BLCAP CALU CAMK2B CAPN1 CAPN10 CASP6
CAV2 CBX4 CCNA2 CD3G CDC25B CDKN2D CEBPD CEP104 CFH CLDN14 CLEC7A CLN8 COL8A1 CSNK2A1 CYP2A7P1 DHRS2 DLGAP2 DNMT3L DPM2 DPT DUSP22 DYRK2 EBP EEF1E1 EGR4
EI24 EIF5A EN1 ETV2 EYA2 FAM163A FBP1 FCER1G FRS2 GNL3L GOLGA2 GOLGB1 GPHN GREM2 GTF3C1 H2BC8 HBB HCCS HHEX HIP1R HLA-C HSPH1 IDH2 INVS ITGA5
L1CAM LINC03124 LMO4 MISP MLLT11 MPC1 MRPL15 MTCL1 NOX4 NVL PKLR PNP POLR1HASP PPIG PPIL2 PRB1 PROS1 PSMB10 PSMC6 PXMP2 RAD50 RNF34 SOX11 TAF1A TANC2
TRIM13 UBQLN2 VPS28 XK ZNF783 ZNF79 ZNF839 ZNF84 ZNF93 ZNHIT1 ZNHIT2 ZNHIT3 ZNHIT6 ZNRF4 ZP2 ZPBP ZRSR2 ZSCAN12 ZSCAN16 ZYX ZZEF1

Down-regulated or lower (129):
MACF1, ARSB, DEGS1, BCAR3, CDH18, EIF4EBP1, SEC63, DCAKD, INSIG1, ACTB, ANKHD1, DLX4, PTPRC, ITGB4, CIAO3, GDF2, ADGRE3, KXD1, RGS9, COX6A1, GRID2, GABRP, GPX7, ADCY1, ANXA5,
FOLH1, ABHD8, CES3, ASTN1, LONRF3, GRIA3, ASNS, RPS6KA1, ANKRD12, ARL1, ATP8B4, SACK1E, EED, P2RY14, FXR1, PRKX, AGGF1, ANKLE2, ANKRD2, GPC4, GARNL3, BCL6, HUS1, AMBRA1, GNAS,
P2RY2, GGTLC2, CDC123, LAGE3, ALOX12, E2F4, TGFBR2, GUCY1A2, FGF14, FKBP15, BCL2, IDH3G, GPM6A, ANXA3, GAS7, MBTPS1, DBN1, ANXA11, IFNA2, GLYR1, GABRG2, PRKACA, CDC14A, HAL, CETP,
DDOST, FXYD3, CHRNA3, MVB12B, AMZ2, GNB3, GML, C8orf44, PLEKHH3, TRPM3, PPP1R13B, IKBKE, SATB1, ASIC1, GFI1B, EPS8L2, ATP6V1D, CDC16, WASHC3, TSPAN3, PAFAH1B3, ERVMER34-1, MYCBP, CMKLR1, DPP4,
RRP8, NUP133, RALA, ADAM5, AMD1, ALOX12B, DUSP3, STAT5B, ASPH, KIR2DS5, FRAT2, CNOT4, HSP90B1, CPNE6, BUB1, TRAM2, GPER1, RFX5, TIMM17B, DOCK9, ARHGAP26, ADPRM, CHAF1B, H2AC6, CENPA,
ANO10, HOXC4, BNC2, ACTA1
